Gene list: Down-regulated Proteins In The Striatum Of R6/2 Vs WT PXD008099
Species: Homo sapiens
Database: Enrichr library HDSigDB Human 2021
Set type: gene signatures collected for Huntington's disease research
Resource: https://www.hdinhd.org/

Genes (240):
BCR, RCN1, CAMKV, RPH3A, MAP3K5, SMAP2, PITPNM2, KIAA1549L, MINK1, BOLA2, NLRX1, CRYAB, PPP3R1, SACS, TTYH1, PITPNM3, FBXL16, PDPK1, CMTM4, ARPP19, SORCS2, GABRA4, SEMA4A, CDK17, TH,
DDC, MBP, INPP5J, TESC, SPATA2L, CCDC25, SLC18A2, SMPD3, PPP1R9A, GPRIN3, C1QL3, SIPA1L3, SCN4B, MYH11, LZTS3, PPP1R2B, PSD, PZP, PITPNC1, OSBPL8, PPP1R1B, INF2, LMO7, PLD3, ADCY5,
PDE1C, TPD52L1, DGKI, RPS6KA2, RAP1GAP, TRIM46, RAB15, DNAJA2, CAMK2A, NEXN, ANKRD63, CAMKK1, STRIP2, RIN1, SGTB, JCAD, ARPP21, ST8SIA3, CRTC1, ACTR3B, TXNDC9, OSBP2, CNKSR2, NANP, MCTP1,
PTPN5, REM2, SERPINA1, LRRC7, RGS9, BRINP1, MAST3, BOLA2B, SYT12, WIPF3, SCRN3, PDE1B, SHROOM2, CYLD, PTMS, PRKCD, SH2D5, ACHE, HSP90B2P, DOC2A, CHAT, NTRK3, ACTN1, RGS8, XPO4,
BOD1, KCNJ4, RGS20, PDYN, NGEF, IMPDH1, RGS7BP, CPLX2, SLC30A3, LRRTM2, LRRTM4, LINGO1, RASGRP2, SORBS1, PPP1R2, VCAM1, RRAGA, CCDC136, BCL11B, PPP1R1A, KYAT3, TMEM132A, DAB2IP, CRIP2, CACNA2D3,
SRM, PHACTR1, DIAPH2, PPP1R16B, APOE, NECAB2, CAP1, TTC19, KCNIP2, NCDN, PDE2A, BOD1L2, CIT, C2CD2L, GPD1, EFHD2, TTPAL, CAP2, PPP1R2P1, CLU, CBR3, THEM6, TMOD1, DLGAP2, NPL,
CCM2, ANKS1B, PENK, BAIAP2, AGFG2, CACNA1E, LPCAT4, PPP4R4, RGS14, DGLUCY, CDKL5, DCXR, STOML2, PRKCB, CPNE5, SGTA, ALDH1A1, STARD10, MCEE, NUCB2, HMGCS1, PCP4L1, NT5E, VAT1L, GPM6B,
NRGN, HPCA, PARS2, DNAJB1, HSP90B1, PRODH, PGAM2, SYT6, KRIT1, ME2, SEZ6, SHANK3, GUCY1A1, NPTXR, RALY, GPT, ACY1, TIAM2, DLGAP3, CAMK2B, EPHB6, SLC4A4, CAMKK2, PDIA6, ACTN2,
FHIT, MLF2, GNAL, GRIA3, VAMP4, PDE4A, CRYM, BAG5, VAMP1, TRIM9, ARHGEF2, HOMER1, NECAB1, PPP2R2A, GRIK2, SRR, ABLIM2, TACC1, DGKB, SERPINA3, PHYHIP, ITPR1, ITPKA, ICAM5, CAMK4,
FDPS, NAXD, WFS1, STRN, SYNPO, CHMP1A, DRD1, PDPK2P, PDE10A, RAB3C, LINGO3, PPP3CA, SEMA7A, PICALM, RASGRP1
